Gene set: CRCGN017_MCF10A.TP53.M_24H:C23
Species: Homo sapiens
Database: Harmonizome dataset Carcinogenome Chemical Perturbation Carcinogenicity Signatures
Description: vorinostat 3.33 um perturbation at 24 h in MCF10A.TP53.M (Carcinogenome)
Set type: small molecule perturbation
Association: gene-small molecule perturbation associations by differential expression of gene following small molecule perturbation
Measurement: gene expression by L1000 assay

Increased expression (1000):
ALDOC CEMIP2 TMEM50A BNIP3L WFS1 POLD4 PRAF2 SERPINE1 S100A4 ST3GAL5 VAT1 RBKS OXSR1 NIT1 PTPN1 NUCB2 NME7 HIF1A STXBP1 PLA2G15 PRSS23 FYN FOXO4 GAA GNAI2
P4HA2 COL21A1 GNAI1 FGFR4 GABARAPL2 ANO10 DNAJB1 SPANXB1 CNRIP1 ATP1B1 KIF3C TBPL1 NIPSNAP1 DYRK3 PEG10 DUSP14 SSBP2 DENND2D SPANXA1 UBE2L6 RAP1GAP IGF2R DNAJB2 SLC67A1 STX7
STUB1 CLDND1 TIMP2 SARAF TXNRD1 ABCD3 GLRX ABHD6 TRAK2 CHIC2 PRCP ENAH FUT8 MAPK3 CADM1 TANC2 SPG11 SERTAD3 STAT1 WDR26 TUBB2B GDI1 RAB8B RBP4 SEMA3B
MOSPD3 AAMDC KCTD5 TM4SF20 NEDD9 CALCOCO1 SLC25A44 CDPF1 SMIM29 MMD ST8SIA4 JARID2 GMCL1 MAMLD1 SLC19A3 E2F5 TMEM184B ETNK2 CLCN3 PLCB3 MMAB GPER1 NRCAM RAP2A TMPRSS15
TIPARP SYNGR3 SGCE GRN LGMN MYH10 HSF2BP HCFC1R1 MAN2B1 SLC7A7 ATOSB DECR1 FIG4 SYTL2 UBTD1 TM7SF2 MFGE8 DHRS1 TAF13 CDKN1C ATP7B SLC9A1 MYH9 MAST3 INTS3
GSTA1 WDR44 FAT1 PIK3R3 VPS13B LIG4 IFI6 ENO2 KIFAP3 TCTN1 TUBG2 CCDC186 PBXIP1 OCEL1 HADHA TKTL1 RTN3 LILRA1 TNFRSF21 EXTL2 ID2 SFXN3 STX12 DDR1 SNAP23
DFFA MBD5 FAM117A PPP2R5B LTA4H MINDY1 UBE2H OTUB2 DHX40 COX7A2L CD101 ARHGEF3 GM2A FOXJ3 KDM6B L1CAM POLG2 STX1A GNB5 AKR1A1 MTMR11 PDE6D NXPE3 DNAAF11 CLDN9
HIPK1 RNF11 RHOC CYB5R3 WIPI1 CAMK2N1 PTTG1IP CRADD BEST1 WASHC5 TSPAN31 ASAP3 VNN2 PHF21A EPB41L2 WBP1L NDRG4 SH3BP5 HKDC1 POLI OSR2 ASCL1 DLL3 TGFBR2 CCL20
HPSE IGFBP3 WDTC1 BABAM2 HS2ST1 PSME1 HABP4 RNF103 IL1B ZNF516 SORT1 SHARPIN FAXDC2 SLC10A2 CYB5R1 SPATA6 CST2 TNFSF9 YPEL5 DNALI1 IZUMO4 OSTM1 SPATA2L ARHGAP29 BBS9
ULBP2 DYNLT3 DOK7 INPP4B DNM3 TRPM1 ABCA7 PSENEN DGAT1 FKBP1B WDR47 AGR2 ABCG1 STN1 HMBOX1 RAB31 RTL8C DGKA TRPC1 FOSL2 GPSM3 ALPG SNAI2 UBE2W SEMA3G
BBS1 PRSS2 SOX3 CDK5R2 NHERF1 LEPROTL1 NBPF19 EDIL3 DNAJC12 GCC2 PMM1 PARD6B GDPD5 HEY2 EDNRB HADHB STUM CLDN18 SPSB1 FBXO2 DSTN MAP1LC3C OSBPL10 SLC7A9 MBNL2
TSPAN13 CSF3 GRK5 CREB5 OSBPL9 E2F2 ABCC2 TPPP3 OPTN GBX1 HUNK ARMC9 FNBP1L SRP14 PIK3C3 FAM114A2 CREG1 SYT12 CDIPT CDA PDGFD PPP4R4 TRIM2 HEBP1 SLC5A1
RRAGA NDNF LDHC IL1RAPL1 CD1D CARMIL1 CCS PLXNB3 PIEZO2 NISCH TEX2 METRN ALDOB LILRA5 EHD2 GALT RAB4B FBXL12 CCR6 HLTF LOC102723713 FPGT BCL10 PSEN2 OLFML2A
MINPP1 DNAJC6 PALLD GSTA3 RIOK3 TSC22D2 MRPL33 HDAC5 SDC3 SCGB1D1 NXPH4 PDZD7 ATG2A PRKAA2 MAGEA8 GNS GPR137B KDR INSIG2 TTLL1 CAP1 TCFL5 SVEP1 EFHC1 CLMN
NPC1 PID1 IFT70A THBD IDS MAP1LC3B BBOF1 EVI5 GDF11 CA6 AHCYL1 SH3BGRL3 NR4A3 IFT81 PAGE1 ARID5B KCNIP2 CHMP1B VPS35 ACAP2 EXOC2 CSF2 GNA12 TSNAXIP1 RASL11B
PELO BMPR2 ST6GALNAC2 PCDHA2 GPC3 GALNT10 RCOR1 RBBP9 PNRC1 BNIP3 MIDEAS CHSY1 AFF4 MNT PIK3C2B KIAA0040 GSTA4 IFT54 APLP1 CEPT1 GCNT1 NEK1 TMEM59 ITGA1 SERPINI1
RECK ARHGAP17 SLC25A20 SDK2 CD3E CIDEC HSPA12A CHST15 ARL3 KIF3B CDK19 TTC13 NQO2 CDR2L RAB11FIP1 PRKCD SUCO MEP1B SIN3B LILRA3 DYNC2I1 CLTC KLHL4 DMBT1 MUC13
SDF2 SMPDL3A APH1B CGRRF1 AKAP4 PROS1 ELOB GAPDHS MYO16 ELL2 CALU HS1BP3 STK10 CLEC16A TNF GOLGB1 RNF167 PPP4C TRIB1 SALL2 GJA4 RABAC1 KRT3 RB1CC1 BLVRA
BLVRB DLX4 GASK1B CST5 SYNDIG1 MANBA SERINC3 VPS8 PCDHA9 ZFP36 CHMP5 MARCHF2 SIK2 RFX4 STX3 GNA13 MKLN1 P2RX3 CLBA1 BRINP1 GRM3 PGK2 SERPINA5 MRNIP RASSF2
HTR7 VIPAS39 EFNA3 NMNAT2 CNPY4 ATP2B1 ROGDI PLSCR4 NR0B1 PLPPR2 NPY5R PRAMEF12 KSR1 PTEN ADRB2 OCA2 MACF1 SERPINB7 ECHDC3 MAP1B SH3PXD2A ARHGAP28 TBC1D22B N4BP3 AMPD2
KLF10 SEMA4F KDM5B GSTM3 TMEM135 BBS10 KCTD20 DEFA5 DEFA6 RASAL1 CLDN16 TUBB4A APBB1 EHBP1 COPA HCN2 AFF3 VCX3A DCTN2 PACC1 DUSP10 APOA4 EPAS1 TMCC2 FHL2
AGER CHRNA9 ABCD1 IFT140 KCNA3 LAPTM4A MAPKAPK2 LMCD1 CD7 ABLIM3 TPGS2 OR2F1 DSTYK GNG7 GALNT6 IRS1 ANXA9 ZC4H2 EIF4EBP2 CDK18 ACTL7B TRIM23 NGB APPL2 SKIC2
NAGK LYST PAPSS1 FAM246A BCORL1 DNAJC4 NDRG1 HMOX1 MICU1 RUBCN ZBP1 MMP25 THTPA CASK MAGEC1 UNC5B IGF1R GPR52 LMBRD1 AKR1C3 SLC16A4 LSP1 AP4E1 ALDH1A1 SULT1A2
ATP1B3 KLF12 MNAT1 SIPA1 IFT52 MSI1 ATP2C1 AGTPBP1 GDPD3 OPN3 GDAP1 ENPP1 PEX2 MXI1 SENP7 MSX2 DOK4 CLDN5 DHRS2 FOS ATP7A CDADC1 TNFRSF1A CFAP69 UBR4
JAM3 PDZK1 MSANTD3-TMEFF1 AGBL5 DENND5B CNN3 EEIG1 ZNF280A DDX4 ATXN3 APOA1 DCBLD2 DKKL1 BRDT SH3GLB2 SERF2 CUTA FNDC4 ZC2HC1C RIPOR2 ZNG1A RMC1 MATN2 EYA1 UTRN
WHRN COG5 EGLN3 SNX24 SPAG16 YIPF1 PCYOX1L CSRNP2 F5 NR0B2 GDAP2 TESK2 PRRG1 FAH FOXO3 MPC2 TRPC6 F2RL1 RAP1A ADRA2B TNK2 MAPRE2 MARCHF3 IFT57 SNAP29
PFKFB3 MARK4 PAMR1 SEMA6A NDFIP1 STC1 ZMAT5 KLHL9 PMP22 TUFT1 CCDC6 BTNL8 ATP6AP2 ELOVL5 LMX1B PREPL CANT1 PFKFB4 CSTPP1 MELTF PARD3 RAB7A REG3A VAMP3 KLK1
TRIB2 FAM90A1 CAMLG CALCOCO2 IFNA2 NFE2 ARHGAP5 GUCY1A2 ADAM28 HSPB8 MKRN3 BCL2L1 CDC14A GAL3ST1 RGS14 SENP2 EIF4A2 NOCT ITM2B CRIP2 SSX4B TREH STX10 RAB6B SHC1
EHD1 CDHR2 AKAP13 GRINA MFSD1 YIPF5 CARHSP1 PINK1 PRSS3 PZP ESYT1 NPC1L1 OR1A1 C5AR2 GYG2 DUSP4 TBX21 TRIM15 IVNS1ABP TK2 GET1 SPAG8 PF4 DNAJC1 CASP9
PIGN RAB17 VPS41 COPS8 GPATCH2L CYP11B1 GALC PLCB1 ANKRD46 FXYD7 SUGCT GABARAP BMPR1B LPIN1 FER TGFBR1 ACLY PGR NFIL3 IER5 FLRT2 DAZL H2BC14 GPR39 CYP17A1
LANCL1 SCPEP1 PCYT1A EZR IER3 LDLRAD4 IFT88 TRIM62 H2BC3 PDCD4 ABHD17B ADAMTS9 SLC5A12 G6PC2 MRTFA SMR3A MAF CRBN NMT2 GNAI3 SSR3 REG1A MYRF NPY1R CYTH3
SLIT3 SLC2A6 WASHC3 SLC22A4 SPAM1 ZNF549 KIDINS220 PKDREJ EGR3 OGA APOB GNGT2 ORMDL2 CHGB DKK3 SPATA7 USP8 TMEM45A MAN1A1 MINDY3 BLTP1 OSBPL7 IDH1 P3H1 H2BC11
CRX COPG1 STX8 BTG1 RIMS3 NBPF10 CATSPERZ THBS1 AOX1 FOSB H2AC6 DLGAP4 WSB1 MEGF8 CRYZL1 TJP1 GRAP2 CX3CR1 LTBP4 IL11 TAC4 INHA R3HCC1L JUND ACKR3
ATP6V1B2 BPHL PRDM12 NECAB2 PFKFB2 DCTN1 SSX5 SLC26A1 SV2C CPOX NAIP MAPK8IP1 AKTIP CSF1R DAAM2 GPR37L1 CYP19A1 RGS16 OS9 NDST1 ATP8B3 SH2D1A CDK5 RUNX1 SYT13
POC1B-GALNT4 PCDH12 ERCC1 MACO1 NBEAL2 TNFAIP1 CORO1C CETN2 TSPAN15 TGM5 CYSLTR2 SNTG2 DCX DNAJC28 PLA2R1 BACH2 OR3A2 WDR19 DNAL4 CSRP1 NACA2 TCN1 PRKACG TNS3 ZNF277
IFT27 FRMPD1 DNAI1 AMZ2 NBR1 TTBK2 GK2 SPAG9 TBX10 TRDMT1 CALCRL SNX16 ANKRD7 CYP4F12 ST13 THEMIS2 MAP4K3 TRMT9B NECAB3 PEX19 ARHGEF18 PKNOX2 TCIM RHBDF2 SPAG4
ZKSCAN1 FCHO1 JHY ZBTB22 CYP11A1 COG2 KANK3 SEMG2 KCNK3 RFX3 PHF20L1 BCO1 LRIG2 SMG7 HRH3 DHRS7 SLC4A8 SLCO1C1 RPS6KC1 CCR3 DUSP6 ROBO1 PLCH1 NECTIN3 PLEKHB1
CCDC170 CYFIP2 PUM1 CEP104 SPINK4 KLK14 KCNJ13 CLSTN2 RND2 ELOVL4 POFUT2 PRM2 AGFG1 COG4 PTPN14 MYO5A ATP6V1A ZER1 NR5A2 IL33 SEC22B LCT NR4A1 CASP1 APLNR
BACE2 KIAA0930 STBD1 USH1C CD22 PHC1 ATG12 PAX3 PXDNL SNTA1 DDC AHNAK2 ADAMTS12 PDGFRB ACSBG1 SLC17A3 ERCC4 MGST3 SNCG PADI4 RLF PDIA2 LRBA ABHD4 GSK3B
KIF3A ZC3H12A KISS1 LPCAT1 SLC16A10 TNFRSF10D SP4 PPP2R5A DUSP7 VNN1 HPS5 ZNF467 DNAH3 PALM2AKAP2 RRAS MAGEL2 TMEM134 ZC2HC1A CCNG2 CFAP43 ATP6V0D1 ADIPOR1 ITPKC HBP1 BMP5

Decreased expression (1000):
CCNB2 ADI1 UBE2C FOXM1 KIF14 ATF5 CDC45 SUV39H1 SPAG7 CDC20 KIF20A PCBD1 NUP85 PLK1 DCK TTK NCAPH CCNA2 PCNA C1QBP BIRC5 KEAP1 KIF4A DERA TUBB6
HMMR PRC1 POLE2 SLC35F2 FANCI SPC25 ASPM AURKA TOP2A MSRA KIF11 FEN1 KIF15 HMGB2 MCM5 PARP2 TRIP13 CDCA8 MCM7 CCNB1 MAD2L1 RAD51AP1 DLGAP5 DBF4 MCM3
TROAP NDC80 CENPA PLP2 RPIA HJURP AURKB CDK1 DNMT1 POLA2 ZWINT MRPS2 FXN PSRC1 RACGAP1 CEP55 ERCC6L TK1 DEK LMNB1 KANSL2 SHCBP1 TACC3 KIF23 CDT1
RPN1 DEPDC1 PSMB8 BRCA1 HSPA8 DDX54 CKS1B NUSAP1 HMGB1 GINS2 MYBL2 NUP54 EXOSC8 MKI67 HNRNPM DCTD DNAJC9 NAT10 MCRS1 NCAPG2 CASP3 PLOD3 MELK PBK POLE
CD320 CDCA3 CENPN DKC1 ACOT2 NEIL3 CLN6 PUS1 VBP1 DSN1 PIMREG BORA STMN1 GINS1 CHAF1B C2CD5 SYNE2 POLD1 YKT6 EXO1 RFC5 IGFBP7 HNRNPAB SAE1 TP53
KIF18B KIF18A SLC5A6 EIF5 PUF60 WDR18 GTPBP6 SNUPN CHAF1A TPX2 NOP14 LRIG1 CENPM AIMP2 STAP2 SMPD4 MRPL9 FASN LBR OIP5 SNRPA1 FBXO5 YJU2 POLK AUNIP
NFKB1 SPAG5 BCL7B GAR1 CENPU MCM6 ACOD1 DTYMK TIPIN YEATS4 ASF1B GINS3 HERC6 MCM9 RRM2 PAXIP1 MAK16 PFAS ECT2 SPOUT1 POMK PMF1-BGLAP FZD7 ANP32B ERAP2
NUDT15 CHEK2 SNRPA TMPO TCOF1 RFC3 NEK2 SESN1 PCNT YARS2 H2AX PRPF8 CEBPD NCAPD3 DNM1L REPIN1 VRK1 USP1 BLM NSD2 CCNF NCLN MRM3 HSPD1 PCLAF
IRAK1 HSPE1 MIS18A TIMM13 HOXA10 NCAPD2 DNAJC2 GTSE1 KRT14 LSM6 UPF3B MCM10 POLE3 GALP EXOSC9 CDC6 DDX11 FIRRM NUBP2 DONSON RYR1 IMP4 HMGN2 DDB2 SORBS3
MRPL12 PPIH TIMELESS DHX30 DNA2 TARBP2 H2AZ1 STIL NOL8 ARFGAP2 TEAD4 PARPBP DAZAP1 SPRY2 MRPL15 RBM10 DDX23 CENPE CCDC59 REXO4 MRPS7 TRMT5 KIFC1 SNRPF MAPK13
SF3A3 HNRNPA2B1 TIMM44 SMC4 F8A2 NAE1 NELFB MRPL46 PSMD5 PTPN3 CCT8 AVEN SMYD5 PPP1R8 RAN DNAJC5 MYO19 NMI HAUS7 DTL NOP16 UBXN8 ASCC3 DUS1L HOXA7
TOE1 RFC4 DDX39A GLOD4 RRM1 LANCL2 BID SQOR CTCF LSM5 RABEPK PSMG1 MRPL4 SKA1 DEAF1 SETMAR TOMM40 NDUFB2 RCC1L CYREN ASPSCR1 TMEM109 THOP1 PMPCA SMC5
TMEM11 GEMIN4 BRIX1 RBMX ORC6 PPRC1 RCC1 DHFR INTS14 PTBP1 CDC25C LARP7 BCS1L CHEK1 MRPL3 CCT7 NCAPG CSE1L CRTC3 NLRP4 ERAL1 PHF2 THUMPD2 NFKBIB HOXA10-HOXA9
CTPS1 SPDL1 SOAT2 NUDT1 CUL1 PUM3 TNIP2 MRTO4 ZNF282 RABGGTA RAB25 NOP2 SRSF4 SMAGP MRPS16 PSMD8 KAT5 CENPC TRAP1 ARPC5L NUP62 CUTC MRPL58 NSMAF NLE1
UBAC1 AHSA1 PARVB GGCT SRMS ZNF551 ENTPD6 DCPS HOXA5 HOXB7 LAMP5 SREK1 HAT1 TRMO CDC25A PRKX GRWD1 FABP5 TRAF1 SUCLG2 ELAC2 TDP1 TAF5 MMADHC PSMD7
PSMD14 LAGE3 DPP3 SLC2A4RG SNRPB CYCS TXNDC5 ZBED1 SRSF3 PPIE MRPL39 ADRM1 POLR1G MTPAP PSMC1 MLST8 MICALL1 NPM3 MOK PAK1IP1 NIP7 RAD54L ENOSF1 AKAP8 TBC1D1
MTHFD1 CLPX SMNDC1 CLUH GALNT12 SERPINH1 USP39 WDR74 INPP5E EBNA1BP2 MCM4 ARAF PSMA3 ELANE UBR7 PA2G4 NGRN COQ3 RAB33B TFB2M FANCG PTMA PLK4 ARHGAP11A PDCL3
ZC3H4 ARMC6 ANP32E BLCAP IARS1 CRTAP PSMB6 SMYD2 TRIM28 ISOC1 ITGAE ALG5 TOR3A NOL11 EIF4H LUC7L2 SPRR3 VRK2 PRPF19 ANXA7 NDUFS3 ZWILCH SRSF2 KNTC1 SNRPE
LOXL1 MAGOHB ST20-MTHFS PTS SETD6 PTPN9 SNX5 NIF3L1 ANAPC1 STAG2 PRPF4 AK8 S100A2 DDRGK1 ADGRA3 PRMT1 FKBP11 POLA1 RAD51C AIMP1 IPO4 PILRB MRM1 HIRIP3 CCL19
PDF PRRG4 ZNF107 TSEN2 NUP107 TMED1 CENPF HEATR1 CBR3 GYG1 CDK5RAP2 KRT5 NUP37 ECPAS RFWD3 SNRPG BAZ1A SET JADE2 PSMA4 VCP COPS3 MORC3 CDKN3 INTS15
EMG1 EPCAM SLC1A3 HPS6 CD81 FAM174C LSM3 SYNCRIP TCERG1 DDX56 XRCC6 NIT2 ZBTB35 BCLAF1 CKAP2 CKS2 SLC39A1 TXLNA NDC1 CCDC91 NUP42 TTF1 ABCE1 CENPI UBE2S
CASP6 SUMF2 RNPS1 PAF1 TFDP1 USP21 IRX4 DCLRE1A MAPKAP1 WSB2 TSSC4 ANAPC10 ERCC3 PSMD11 TTC27 HNRNPH3 CUL5 SLC25A2 METTL1 POLR3E FPGS SDAD1 UCHL5 GALNT11 ECH1
PSTPIP2 SARS2 RBM14-RBM4 ZCCHC8 CASC3 ATIC ANXA1 ARMCX5 RBM39 DCP2 APOBEC3A_B NAGPA EMILIN1 UMPS GNE GMPPB HSP90AA1 REEP4 E2F8 RBM6 CDK4 PGM1 IFNGR2 AARSD1 PMS1
UNG RELB PRPS2 ESRP2 TUBGCP4 GTPBP8 NIBAN1 FOSL1 DPH2 ICAM3 FRG1 RAD51 ARHGDIB MSH2 PLEKHJ1 PSMC6 RAD23B CSTF2 HELLS NUP155 CYB561D2 MYBPC1 CAPN15 MTX2 BMAL2
LSM7 SSBP1 NSMCE4A EXPH5 MAP1S POLR1A RNASE7 CTSG TIMCC TMEM243 FANCA AZU1 MRPS27 RMI1 PRPF3 MED27 RBMX2 SPRR1A SLC3A2 MED28 ABT1 POLR3K CTPS2 HMGN1 HARS1
ENTR1 CDK7 URGCP WDR83OS SF3A2 TFAM ZNF273 MAP3K6 ZNF451 SEC13 PHF11 MPHOSPH9 FLOT2 MCUR1 COQ2 SLBP EDAR DTD1 CTDNEP1 CNTRL TIMP1 CLEC11A SYK EXOSC5 HMGB3
EOGT PRMT5 CASQ1 MRPL35 DHX38 ARAP2 GCN1 LOC102724594 TTC31 GOLM1 MPDU1 MRPL23 SFMBT1 ENDOG PUS7L LPAR2 SMN2 LRRC41 MACROH2A2 GRPEL1 GOT2 WDR82 HAUS4 LYRM2 SSRP1
FANCC EMC6 PAX6 RPP25 TRA2B RPAP3 PSMC3IP MYBBP1A RXYLT1 ING3 PALB2 TMEM39B SPARCL1 SF3B3 ALDH1A3 MRM2 WDHD1 TNNT3 EIF3B KLHL36 DUT QTRT1 WDR43 TPK1 TLK2
SMG9 MPHOSPH10 DDX18 BARD1 CHI3L1 CDCA4 SNRPC HRAS TYMS PPP3CC LY75-CD302 ANAPC15 POP7 PSMC4 MOGAT1 TWF1 MTIF2 THG1L SSNA1 DNTTIP2 ACTA2 SLC25A28 NEMP1 KMT5A ZNF813
ZNF587B ENOX2 ZCCHC10 SUPT16H LTF RPL3L MRPS18B PTGES3 PIH1D1 ELP5 SRSF7 TRIP6 BUB1 NOC4L RECQL4 TRAF3 PTTG1 AP5S1 ANKRD10 ITGB3BP MYH2 SENP6 ZNF263 RCN1 SINHCAF
CNOT9 RRP9 KARS1 CDC7 SNX10 RSRC2 PDSS1 HNRNPD COL4A2 REV1 NOLC1 PYROXD1 MTHFD2 ATP2A1 BANF1 CLPP FBL PDGFRL PEBP1 KDM5D CBLL1 CCNC MRPL19 HACD3 U2SURP
MED22 RIOX1 ANKRD49 CDKN2AIP TEX10 AEN DNAJC7 AFG3L2 CCDC86 CASP8AP2 EVI2B TLCD3A MEPCE EZH2 DPM2 ZNF692 EEF1E1 RBM38 ITGB1BP2 PMCH CDC23 ATAD2 CSTF1 SCRN1 SLC35B1
AXIN1 NME4 MTO1 UTP20 NDUFAB1 E2F1 COMMD4 USP13 LARS2 TRAIP NUCKS1 POMZP3 STOML2 MED16 DRAM1 EYA2 SDHB TBK1 KBTBD2 TUBGCP3 FAM111A COX10 TMEM267 MACROD1 DDX28
MGAT4B KLK11 CLIP1 FAM32A SPINK5 CBX5 STAT5B EIF2B5 TUBB4B MAPKAPK5 AIFM1 ARIH2 FAF1 MRPS35 SFXN1 NUP205 EFHD2 ZFPM1 PRKRA POLR2D FUS LHX2 CEP192 GOSR1 RPA3
HNRNPA3 ENG UXT IPO7 GABBR2 NANS FAM149A XPO1 KRT13 UFC1 PSD3 PPIG TOR1A IL4R MTG1 TXNDC9 SNRNP40 GALE RBL1 BNIP1 SNRNP35 CDC25B SMARCB1 LRIG3 SIM2
COL3A1 CCT4 GEMIN2 SNX11 APPL1 CEBPG HOPX ENO3 PDIA4 TSR1 RBM28 PRRC2B APEX2 DUSP2 ATRIP CLPB IGHMBP2 TWNK TEX30 ZNF207 CENPX RPP30 ZNF142 NETO2 POLR1B
RANGAP1 TPM3 CAMKK2 SLAMF8 LYZ KIF20B FBXO7 ZNF12 TRMT2A MRPS34 HSP90AB1 ILKAP PARP1 RNASEH1 SLF2 RANGRF ACIN1 SCAMP4 FNBP4 SH3D19 TLE5 IFRD2 VCPKMT TIMM23 NUP160
PSMC3 ANKRD2 MRPL11 CCL13 LSM8 MRPL37 ARHGAP10 RBM19 TYK2 WRAP53 SMARCD2 KANK1 NASP STARD7 METTL4 KRR1 TBC1D2 PSMC5 HSD17B6 SMARCA2 CLOCK PYGM WDR4 TNNI2 RRN3
MAP3K5 PTER HNRNPDL RNPEP ANXA8L1 TOMM6 CHUK EVPL PNN SRPRB ISOC2 IFITM3 HNRNPF CYP20A1 TPGS1 CD53 DDX3Y DNPH1 SSB DDX46 RASSF1 ZFP64 LRP8 NEK3 PPIF
PES1 WBP11 HAUS3 FBXW2 RIOK2 CLDN8 MYDGF RPRD2 MAGI1 PSMB5 KBTBD4 CDK10 PCBP1 STK39 CCT2 INTS7 MAPK1IP1L RFC2 ILF2 YRDC PDS5A PRR16 MYH7 MYL2 CNOT7
